Set: shBRCA1 GSE45714 mcf7:481
Species: Homo sapiens
Database: Enrichr library MCF7 Perturbations from GEO
Study: GSE45714
Set type: genes differentially expressed in MCF7 cells after a perturbation
Resource: http://www.ncbi.nlm.nih.gov/geo/

Up-regulated or higher (260):
ARHGAP42, HLA-DPB1, SOX13, C2orf15, SAYSD1, ASB9, POLD4, SHD, DPP9, PPP1R7, GPR171, ANKRD26, XAGE3, COL4A5, HLA-DRB5, CPEB4, TMSB15A, GPD1L, ECHDC2, LNPK, HCK, MTIF3, PPP1R13L, RAD9B, CBX6,
ADCY1, GCM1, NT5E, MAGEA1, RND2, SLC52A2, CLIC3, SLC30A7, TTLL4, FPR1, RSPH6A, TACR2, AGR3, CTSF, ELOC, SPINK8, SENP3, IL36A, MYH8, CYP1A1, SUV39H1, GUCY1A2, PLXNC1, CPE, EPM2AIP1,
IGIP, USP43, ANKRD13C, ANKRD46, ARMCX1, ARRDC3, TBC1D7, ZNF525, NRSN1, ACAD11, KCTD20, AQP11, NECAB1, SMCR8, CPSF7, ELMOD2, PELP1, DCDC2, REV3L, G6PC3, TMEM158, HEBP2, ARHGAP18, ELP2, CLSTN2,
DCP2, SLC25A18, HMGB3P1, SLC6A19, PCDHB2, PWP1, NCF2, MCHR1, ADGRG4, ZFP90, DENND11, ADIPOR1, LOC101926963, PKD1P1, BMI1, SFMBT1, MAP2K1, ELF1, GASK1B, TIMM17B, DOCK1, ANKRD50, RALA, CLEC3A, FAM133A,
TLE6, PCDHGA7, WDR46, IRF3, CEP170B, CCDC83, SPARC, SYT13, KCTD8, PFN2, GTF3C4, IL18RAP, KREMEN2, PLEKHS1, MRPL19, CDH18, ATP6V1A, TLK1, CCDC144BP, MSTO2P, SFSWAP, YWHAQ, ADAMTS19, DENND5B, ACKR3,
OR13C2, KIF13A, SMYD5, KBTBD6, TRAF3IP2, GUCY2F, SERPINB5, ZBTB8A, TTLL3, GDPD1, TGFBI, GTF2A2, USP17L5, C12orf76, DEGS2, GTF3C5, POLDIP2, NAALADL1, STK32A, SLC5A1, PSENEN, LRP3, OACYLP, RNF145, ADIRF,
GABRA4, LOC101926975, COL3A1, TMEM26, SPINK2, ARL1, PFN4, HEBP1, NT5M, DMAC1, CYP26B1, SLC6A15, SLF2, LINC00200, ST3GAL4, ZIK1, EGLN3, DYNLT2B, ENTREP1, CADM1, POGK, ANXA9, CCNG2, CDK5, IL18R1,
PRL, ACACB, IL12RB2, EPHX4, GPC2, DDAH1, FBXO47, PYROXD2, RNF144B, HHLA1, BECN1, TRIM28, TMEM139, BBS2, ZBTB3, A2M, ZNF426, CLPSL2, PPM1J, SF3A3, IRAK4, LRRC3B, GON7, NCOA2, DYRK1B,
NPY4R, ADAMTS9, GID8, CCDC74A, FAM221A, GALP, ALYREF, SPINK4, SNORA81, ZBED11, ELOVL2, CDS2, PRSS54, TMEM181, AGR2, CDH12, ABHD16A, SOX12, H2AB1, GRSF1, HLA-G, TCP11L2, GUCA1B, ZNF461, KLHDC3,
NDUFA2, METTL25, GDF10, KPNA4, APOD, AFAP1L2, ARSD, KPNB1, GORAB, SYNE1, RASGEF1B, TNMD, PHKA2, HELLS, PHF7, FIGLA, CCDC183, SYNGR4, BTG2, IGBP1, PLCE1, CWC27, IL19, ACSS1, C6orf62,
DDIT4L, BORCS7, CROT, TOMM6, TAGLN3, ENTPD1, COXFA4, RAI2, CALCOCO1, SNORD8

Down-regulated or lower (340):
ZC3H6 IL27RA NRBF2 TEX30 EXOC3L2 SP6 BOP1 CENPW BLM DDX60 SPDL1 SPANXN1 CMSS1 AUNIP ADM2 SLC4A1 TICAM1 OR10G9 FRMPD3 EHF CDC42EP5 SIRAL2 GOLGA2P2Y PHACTR1 C9orf152
CCNF DPYSL2 ARHGAP19 DSC2 CDK2AP2 NIT1 KRTAP6-3 BCYRN1 FZD4 CDC25B ELOVL6 DSG2 RGPD8 RAB3GAP2 DCAF1 PLCXD3 KIR3DL3 OLFML3 DIO2 KRTAP10-8 FAM157B CDCA5 FIRRM SAT2 PCDHB12
STX4 DDIAS EDC3 CLCA2 NUP155 BMP5 TMED10 NRAS ASPM MYO5A OLIG3 TAS2R45 DCAF12 DLGAP5 BSPRY ITM2B SAT1 AIMP1 BAIAP2L1 NKAIN3 HORMAD2 SHROOM2 PTENP1 FCER1G SCARNA1
CPNE4 ZMYND12 HDHD2 NREP SIRAL1 GRM6 PPP1R11 DUSP5 QPRT KLF17 KRTAP8-1 SP5 NRCAM VPS4A UBE2D4 ASNS ACE2 IL17RB HNRNPH3 ISOC2 SERPINC1 SASH3 MED26 TYRO3 CSRP2
INMT INO80C MED6 MYH7B ACSL1 PLCZ1 CCL22 OFD1 DOCK11 H3C12 SLC2A1 UBE2J1 PFDN1 SNHG1 CLDN1 HROB RNGTT IGFBP3 CCL5 SNORA38 NPPC CYP1B1 MAFF TTTY20 CENPM
EIF2S2 TFF1 LRRC8C SBNO2 IGFL2 TUBA3C TMEM248 CMTM8 CKAP2L GRIP1 ADORA2B SLN COXFA4L3 DPYD CDCA8 KLHDC2 TNFRSF12A CCNB1 HNRNPDL CGNL1 FAM131A BCL2L12 SKA3 PLEKHO2 GPAT3
AGPAT5 DTL BRI3 DCTN6 SASH1 KRTAP5-11 SLC18A3 SALL2 CKS1B ZBTB24 KRTAP7-1 AURKB GBGT1 CLDND2 NCSTN GADD45GIP1 AP1S2 TSHZ1 PUDP CEP128 BCAT1 H3C10 USP39 FZD1 MFSD2A
MFSD11 MIS18A UBFD1 ASF1B CEBPG MBD4 H2BC17 EBI3 BORA UBN1 TYW1 CENPE BARD1 PFDN2 REP15 RASA4 CCDC86 MED31 BTC SNORA11 PAX5 PKP2 GPR139 BCS1L E2F2
SPANXN3 NSG2 TSPYL6 STK36 IFT172 UGT2A2 CENPA SARDH KLK6 EPHA4 RMI2 BRCA1 IGFBP1 FAM117B COTL1 CDCA3 RARS2 ADAMTS1 PSD4 DYM SCYL1 SNORA11B CCNB2 PUS7L CDKN3
CFB CDC20 PAN2 G0S2 TOM1L1 KRT6C DTNA NOX3 FZD9 TMEM14B PRAMEF19 TM9SF3 RFLNB PRSS23 MAFK DCTN5 GJB5 SCX PACC1 MXRA5 TNFRSF9 C20orf203 DNER SMU1 POTEE
TAPT1 PGA5 MCUB CEBPB UNC13D MIR1231 PLBD2 TNF CEACAM6 SMTNL2 FBXO10 DERA CCL20 DONSON UBE2S TEDC2 HYLS1 FZD10 SLC19A1 PLXND1 WHAMMP2 TNPO3 MPPED2 MYO19 ECT2
CENPF GLRX FAM120B NOTO LRRC8D LYSMD4 HOTAIR KRT71 ADM SPOCK3 STRA6 KRTAP10-9 THRSP SSTR2 NDUFB11 INTS12 MAGEB10 CEP55 SAPCD2 PIF1 ABCC3 PIGT LATS2 KCNH5 FAM170A
CDT1 RGPD6 CHAC1 IGFBP2 BUB1 CDC45 CNKSR3 CHCHD3 PURB MED25 OLIG1 TENM3 LINC00839 ALDH3B2 MBD6 FBXL7 CDCA7 ANXA1 LECT2 OLFML1 POPDC2 KIRREL1 FAF2 CBS NDE1
KAT2A ENDOD1 WIPI1 CCNA2 IGFBP7 SATL1 NOD2 PNMA8B RAD23A IKBKG OR10H1 MIX23 INPP5A C2CD4A NOC3L
